Decomposing Learning Measurements Platforms GSE118880 1
Mus musculus, Enrichr library RNAseq Automatic GEO Signatures Mouse

Study: GSE118880
Set type: genes differentially expressed between conditions of a GEO RNA-seq study

Up-regulated or higher (249):
1500009L16Rik, 1810049J17Rik, 3110070M22Rik, Ak7, Akap12, Aldh2, Ank2, Ankrd6, Arhgap22, Arhgef16, Arid3a, Asns, Aven, AW551984, B3galt6, B3gnt5, Baiap2l1, Bdkrb2, Bdnf, Bend4, Bex1, Bex2, Cab39, Cachd1, Ccdc160,
Ccdc40, Ccdc68, Ccdc85b, Ccer2, Cct5, Cdc34, Cdc5lrt10, Cdc5lrt7, Cdh10, Cdh3, Cdh4, Cdh9, Cdo1, Cemip2, Cfap90, Chst2, Clxn, Cmah, Cmpk2, Cnmd, Cox5b, Cox8a, Cxadr, Cyb5a, Cyb5r2,
Cpn1, Cyp51, Dcaf12l1, Dchs2, Dhrs13, Dpp4, Dpy19l2, Dse, Dsp, Ebf2, Edaradd, Edf1, Egfem1, Eid2, Ell3, Elovl6, Emc6, Eps8l2, F930015N05Rik, Faim, Fam217a, Fat4, Fbn2, Fdft1, Fdps,
Fgd5, Fhl2, Fkrp, Fndc9, Frat1, Fsip1, Fut4, Gal, Galnt2, Gfpt2, Ggn, Gls, GM13225, Gm13230, Gm13233, Gm15599, GM17349, Gm27178, Gm6166, Gm8116, Gm8399, Gnb4, Gpn1, Gpr20, Gpr27,
Gpr68, Gpt2, Gpx1, H2-Q7, Hepacam2, Hic2, Hmgcr, Hmgcs1, Hmx1, Hsd17b7, Hspa12b, Hspa8, Idi1, Igf2bp3, Igfbp2, Insig1, Ism1, Kcnc2, Kcnv1, Khdrbs2, Klhl23, Klk8, Larp6, Lck, Ldlr,
Lin28b, Lmna, Lrfn2, Lss, Ly75, Maml3, Map3k6, Gck, Marveld3, Mblac1, Mctp1, Mdfi, Mei4, Minpp1, Mob3a, Mrpl54, Msantd4, Msmo1, Mycn, Ncbp2as2, Necab2, Nek3, Nenf, Nicol1, Nkd2,
Nkx6-2, Nmt2, Nol3, Notch4, Nr2f6, Ntn1, Nup210l, Otub1, Pakap, Pam, Patj, Pbx3, Pcolce2, Pdcd5, Pgm5, Phb1, Pheta2, Piezo2, Plcl2, Pnma8a, Pofut2, Polr3d, Pop7, Pou3f1, Ppa1,
Ppfibp1, Ppp1r11, Ppp1r14b, Prcp, Prokr2, Ptchd4, Pth1r, Ptprj, Pycr1, Pygb, Rab15, Rab3ip, Rab5if, Rdh11, Rex2, Rnd1, Rnf128, Rpl27a, Rpl31, Rps4l, Rps6ka6, Rragd, Sars1, Sc5d, Scand1,
Scrn1, Scube3, Sdc1, Sgcd, Sgms2, Sh3rf1, Slain1, Slc1a4, Slc39a11, Slitrk5, Smim10l2a, Smtnl2, Acat2, Sox11, Sqle, St8sia1, Stat4, Stbd1, Susd1, Syt17, Tbcc, Tenm3, Thbs3, Tle4, Tpm3,
Trir, Trpc5, Tsc22d3, Tspan12, Tspan6, Ttc39c, Ttc7, Twf2, Txnl4a, Tyro3, Uap1, Ube2l6, Ube2m, Uck2, Uqcc2, Usp27x, Vegfc, Wdfy4, Wscd2, Ypel1, Zbtb5, Zc3h12d, Zfp980, Zswim6

Down-regulated or lower (250):
2010315B03Rik, 4833420G17Rik, 6820431F20Rik, Abca4, Ago3, Agpat3, AK157302, Ankrd23, Ankrd39, Ankzf1, Apoe, Appl1, Appl2, Arhgef19, Arhgef3, Arid3c, Arrdc4, Baiap2, Bcas1, C1qtnf12, CAAA01180111.1, Cacna2d4, Calr4, Camta1, Card10,
Casq1, Cbr3, Cbx7, Ccdc28a, Ccdc9b, Ccl21d, Cd1d1, Cd9, Cerk, Chi3l1, Cirsr, Clip4, Clrn1, Cnksr1, Cnnm3, Cnot6, Coq2, Cplx3, Cxcl16, Cyp19a1, Cyp2j6, Dab1, Dbi, Ddit4, Dglucy,
Dnai2, Duxbl1, Dynlt1b, Eeig1, Elac1, Eml3, Entpd2, Epas1, Hlf, Epb41, Epha8, Fabp7, Fam53b, Fam89a, Fnbp1, Foxa1, Foxd2, Foxo6, Frmd4b, Gabrr3, Gadd45g, Ganc, Gca, Glns-ps1, Gm10193, Gm10357,
Gm12222, Gm12346, Gm12693, Gm12919, Gm13071, Gm13340, Gm13341, Gm15610, Gm16042, Gm16270, Gm20422, Gm21092, Gm21596, Gm2427, Gm37116, Gm42715, Gm43302, Gm45062, Gm6293, Gm6644, Gm7887, Gm8420, Gm8615, Gnpda1, Gpm6b,
Gpr62, Grik3, Gsap, Hey2, Hkdc1, Hmgn2, Hr, Hspa1a, Hspa1b, Hspb1, Iffo1, Igsf21, Itga2, Jam2, Jmy, Jun, Kcnab3, Kcnj10, Kctd14, Kdsr, Kit, Kmt2d, Krt24, Lactbl1, Nrl,
Lgi4, Lhx4, Lipg, Lpcat1, Lpcat2, Lrit3, Lrp8, Lrrc8b, Lrrtm1, Lvrn, Lypla1, Lyrm7, Man2a2, Marf1, Mdm4, Mfap3l, mt-Atp8, Myh14, Mylip, Ndrg1, Neurod1, Neurod4, Nfia, Nfib, Nfix,
Nmu, Cnp, Nr2e3, Nwd1, Nxph4, Omg, Otx2, Parp8, Peak1, Pex11a, Phc3, Phf8, Plekhb1, Pnpla7, Rbp7, Polr3gl, Popdc1, Ppp1r1b, Prdm2, Prelp, Prkca, Prpf39, Prss22, Ptpn21, Rab17,
Rag1, Rbm20, Reck, Rftn2, Rlbp1, Rnd2, Robo1, Rom1, Rpl31-ps21, Rpl5-ps2, Rpl9-ps7, Rps27a-ps2, Rps8-ps5, Rreb1, Runx2, Sat1, Sct, Selenot, Sema3f, Septin4, Sesn1, Slc12a6, Slc16a2, Slc1a2, Slc25a16,
Slc27a1, Slc30a10, Slc38a9, Slc6a11, Slc6a2, Smpdl3a, Snta1, Sp140, Spata31f3, Spry4, Srgap3, St14, St6galnac6, Tcaim, Tef, Tincr, Tmcc3, Tmem181a, Tmem181b-ps, Tmem181c-ps, Tnfrsf12a, Tox3, Tpbgl, Tpd52, Tprn,
Trib1, Trim25, Ttyh1, Ttyh2, Txnip, Uvssa, Vcpip1, Vipr2, Vps37b, Vxn, Wasf3, Wdr45, Zbtb7a, Zbtb7b, Zcchc24, Zdhhc16, Zfp365, Zfp982, Zfp984, Zfp991, Zkscan8, Zmynd15, Znf41-ps, Zscan26
